Gene list: Erg Cord Recapitulates Leukemias GSE53665 3
Species: Homo sapiens
Database: Enrichr library RNAseq Automatic GEO Signatures Human
Study: GSE53665
Set type: genes differentially expressed between conditions of a GEO RNA-seq study

Up-regulated or higher (250):
CXCL8, EIF6, SSR2, TOP1MT, MIF, SMARCD1, BNIP3L, COMT, EIF4G2, PPIB, FAU, CCL3, TIPARP, DUSP1, SERPINE1, SNRPD2, SERPING1, TAGAP, HES1, GSTP1, NT5C, RPL35, NME2, PRMT1, PDE4B,
RPL12, ALDOA, ARMC5, SLC2A1, SF1, TPI1, SUMO3, MYADM, KLF5, DUS3L, NDUFV1, BCL7B, HMGA1, IFITM2, OSER1, HACL2, CREBRF, FKBP8, ASB1, PTPRCAP, BSG, CXXC5, CHST13, EEF2, GAMT,
GHDC, GCHFR, DDOST, KHSRP, BTG1, KLF10, FOXP4, PNRC1, NDUFB11, AC010970.2, PPIF, ARL6IP4, IRF1, SNRPB, CXCL2, PKN1, ADA, MFAP4, SDF2L1, RPL8, PPP1R14B, KLF6, MDH2, PPDPF, CDC42EP2,
CLC, NT5DC2, TRH, NOP53, RNF139, EPC1, CHCHD2, GNA15, RAB11B, FAM110A, HNRNPL, CXCL12, SRM, PHB2, SOX12, SERTAD2, NFKBIZ, SLC75A1, PHGDH, CUTA, REC8, RPL18A, TSC22D3, MYLIP, RPS11,
MT-ND2, VAMP8, RAP2C, AMPD2, ERGIC3, AL513523.2, PTX3, KBTBD8, MAGED2, YJU2, YPEL5, PUF60, RGS2, EIF4EBP1, RPS5, CDT1, PGAM1, PELI1, SARAF, PDLIM1, FPGS, MPO, SLC25A1, AC125232.1, ARL4A,
GLUL, MED10, DAP, NPM3, MARCKSL1, RAB11FIP1, LGALS3BP, PRSS57, TRIM28, CCL3L3, PPP1R15A, LDLR, PLAC8, TUFM, RPS15, ATF3, CALM3, RPS27, RGS1, SLC2A4RG, NFIL3, PPFIA4, RP11-577H5.5, IRAK1, UBALD2,
TMEM258, VPREB1, RARRES1, LIMD2, RPL36, NFATC4, HNRNPA0, TNFAIP3, MAZ, CCL4L2, CXCR4, ATF4, TNFAIP6, CD37, TXNIP, PDIA3, SLC17A9, IDH2, HSPA5, IPO4, SSR4, CTNNBIP1, SHMT2, MED26, IGLL1,
RP11-437B10.1, SERPINB10, PEBP1, PTGER4, AHCY, TUBA1B, GPAA1, PRKCSH, VPS25, JUND, RPL3, VAT1, RPL10, LMAN2, RPS28, TKT, MAP4K2, KLF11, PKD1P6, C1QTNF4, DPP7, SPINK2, MEX3B, RPS10, CPXM1,
RNPS1, ODC1, ISYNA1, FAM156B, IRS2, ACTG1, EIF3I, ZC3H12A, MAP4K1, APLP2, P4HA1, STK17B, PDIA6, CDK2AP2, ING2, PMF1, MTSS2, DPPA4, SF3A2, EIF1, CRELD2, AL513523.1, RAVER1, HERPUD1, SLC25A6,
AMT, MAP1LC3B, EIF5A, P4HB, ATP5MC2, SPNS3, CALR, JUN, MRPS2, OSR2, NFKBIA, CDCA4, NME4, NENF, ZBTB10, SNRPC, TKFC, ZBTB2, MZT2B, IFFO2, H2AC18, KLHL15, PRPF19, PIGT, ICAM3

Down-regulated or lower (250):
UBN2, P2RY14, POLQ, POLK, MPV17L, CEP152, ZNF200, KNL1, TBC1D4, ZNF37BP, DOCK5, CRYBG3, ZBTB40, HIPK3, GOLGB1, DDHD1, TMEM181, SACS, ZC3H13, RGS18, SLC4A7, MAP3K2, TASL, DDI2, RBM5,
SYNJ2BP, PHACTR2, PRKAA1, PIK3C2B, EPM2AIP1, DYNC1H1, NPTX1, USP34, MEF2A, SCAF11, DNM1P47, KMT2A, SNAPC3, RP11-488L18.4, GBP2, MKI67, ARHGAP25, PCMTD1, USP9X, MSANTD4, NAV1, TRIP12, DNAJC13, DIDO1, AGO2,
DICER1, NHLRC2, BRCA2, RP11-124L9.2, NR2C2, DGKH, ARID2, GOPC, HEATR5A, SLF2, CHD7, POLG2, TRIP11, PHF23, WNK1, GTF2A1, KHDC4, AKAP13, FGD4, ZDHHC17, RPL32P3, PRAG1, ITPR2, BMPR2, EPG5,
PLGLB2, NOPCHAP1, BIRC6, POLR1HASP, ZMAT3, ETNK1, FUT8, MIPOL1, TNRC6A, TRIM56, CREBZF, TLR6, ASPM, BOD1L1, POU2F1, NKTR, GTF2E1, MEF2C, SOS1, ZKSCAN1, GEN1, CLSPN, DOP1A, ATM, GAPVD1,
MYSM1, RANBP2, AP1G1, BTAF1, AP4E1, MED23, APAF1, ZBED6, RBPJ, RALGAPB, XRCC2, PARP14, ZNF780B, MDN1, CD200, NIPBL, PRRC2C, ZFYVE26, AKAP11, THAP6, TFEC, TRIO, CENPE, MACF1, ZNF445,
FAR1, DDX17, RNF213, KDM5A, FRYL, EDEM3, NHLRC3, ATAD2B, SLC12A6, KIF14, ATXN2, INTU, CICP14, TNRC6B, TRIM52, ZNF638, CISH, GPC6, CCR2, RPAP2, DPYSL2, TRRAP, MYCBP2, BRWD1, HECTD1,
SOCS4, ZFP14, VPS13C, B4GALNT2, LRRC37A2, STYXL2, PRR14L, MED13, KMT2C, PEAK1, MOB1B, ANKRD36C, KMT2D, PFN1P2, CD207, NCR3LG1, ZFC3H1, TRIM66, VPS13B, ZNF594, RSPRY1, HEATR5B, CHD8, RBM12B, ASH1L,
ZNF224, POLH, NPC1, CCDC39, FBXO38, SECISBP2L, ERCC4, ALPK1, BLTP1, TAOK1, ABL2, UBR4, RESF1, OGA, CCDC88A, PIK3R4, TBC1D8B, DNAJB14, HNRNPA1P59, CEP350, SLC30A7, CCNE2, KRIT1, ZNF623, ATG2B,
OGT, C3orf62, NPHP3, KANSL1L, FMNL2, HUWE1, ITPR1, TM4SF1, TRIM38, NFAT5, SLC26A2, VPS13A, SYNE3, ASXL2, PMS2P6, LARP4, HERC1, XRN1, MOSPD2, NABP1, HELZ, GPRIN3, CEPT1, HYCC1, PIK3C2A,
SLC5A3, AKAP9, KIAA1217, SWAP70, ZBTB37, SMG1, CASP8AP2, AC008746.5, TNKS2, KIFBP, AC011043.1, ANKFY1, BDP1, SS18L1, FAM111A, VPS13D, ELK3, ZNF117, PTAR1, BMP2K, PRKDC, PRPF38B, UBR2, HECTD4, SREK1
